GPR83 knockdown 96h PC3
Homo sapiens, Enrichr library L1000 Kinase and GPCR Perturbations

Set type: genes differentially expressed after knockdown, knockout, mutation or overexpression of the named gene
Resource: https://clue.io/

Up-regulated or higher (300):
ECHDC2, CDK20, UBXN2B, APOM, WDR25, MRPL24, PRAMEF12, F11, DCAF15, PLK2, ATP11A, CCDC40, ZNF529, GRIK5, PDCD1, CETN3, VGLL3, UNC5B, NCAPD2, GUCY1A2, SPATA1, MYL9, CCDC51, CRTC1, LOC100131825,
CXCL6, BRF1, CEMP1, SQSTM1, TRBC1, CDKN2D, IKZF1, MYO1C, LPAR4, GNL3LP1, GRTP1, VANGL1, PTGES2, ZNF280B, LHX5, CEP131, PHB2, ARMC7, A4GALT, LOC100130741, TUT1, REPS1, PDCD6, PMPCA, BMP8A,
CLDN16, XYLB, H1-5, P2RX6, PSPN, HOXA7, TKT, DNAAF8, S100A5, TSN, CRYGC, GRIN1, MAML3, MPIG6B, FLT4, CACNA1G, DPYSL4, SF3A1, CBLB, C22orf31, SNX6, ABCD1, WDR73, UBR7, RUNX1T1,
KIF3B, MMADHC, PDX1, OR6A2, MLN, LDB1, RPP38, POU2F2, RPL15, FCGR2C, TAF2, TRMT2A, SIAH1, TSC1, ACADL, SEH1L, SURF2, RSL24D1, IGKV1D-8, RGS7, MBTD1, PAX3, SIX2, EPB41L4A, PRSS8,
RAP1GAP, AMELX, NR3C2, TRBC2, NT5C, ADAMTS7, DRICH1, HAP1, MAP3K3, TLE6, EFNA4, DHODH, SLC12A4, NEUROG3, WDR62, DDX49, MST1, MARCHF5, EGR1, COPE, RFXANK, CACNA1I, GFRA2, ABCG5, LOC80054,
RPGR, BRME1, NIPAL3, ZNF771, CHEK2, CBX8, FUZ, CDR1, FUT9, WRAP53, FOXL1, CEND1, SETD6, S100A1, OR2J2, ALPI, SPAG8, ZNF12, TAX1BP1, EPHA7, CHTOP, KLHDC3, CLEC1B, TUBGCP2, HRH3,
NF1, UBAC1, CDKN2A, DLX2, DTWD1, MYH14, LTC4S, SAXO6, MAFK, PTMA, SERPINA7, SIPA1L1, NECTIN1, STAG3L1, PCDHB1, DDX51, NCAPH2, BMP2K, ZNF688, PKM, DCAF4, CASZ1, CLTB, HCN4, CSNK1E,
KCNK7, TNFRSF10C, HPS1, PIN1P1, PRKAA1, ZNF768, PHLDB1, ZNF780B, AOC4P, TCP1, ARSF, B9D1, NDUFB4, FSD1, BAIAP2, MAP1A, RFX1, GRK1, MKRN3, GP9, AHDC1, TCP10L, ATG5, CASP2, DNAJB5,
HTRA2, AGER, ACVR2B, KAZN, DRD2, ZNF335, MED27, SETD3, SIGLEC7, NCLN, KCNA6, DAPK1, SRD5A3, LINC01587, MEF2A, PNRC1, C5AR2, ACOX3, KCNQ3, PGP, TEDAR, GATB, CYCS, NQO1, MAGOH,
AGAP2, GARRE1, MINK1, RANBP3, GDF11, PHF20L1, CHD4, PCK2, CDH7, NACA4P, C3orf36, ELOA2, ZNF639, CEACAM3, TPSG1, SNAI1, FAF2, FEZF2, PSMD10, CCT7, TRPV1, TULP1, PTMS, TPSD1, FAM204A,
SPTLC1, DYNC2I1, SEC14L4, PDYN, NPY4R, GPD2, RYR2, ZSCAN2, KLHL28, GGPS1, RPL13, GNAZ, PPP2R5D, HAPLN1, TEDC2, CC2D1A, NPAS1, ADCY1, GATA2, RIPPLY3, RAPGEFL1, RAB6B, GFRA1, DDA1, PPBPP2,
FZR1, FAM182B, S1PR2, HAO2, ARHGAP6, NPC1L1, CDK3, HCG9, ANGPTL3, MAP3K11, MTSS2, PCDHA10, SULT1A2, PAX7, RCN3, B9D2, CYRIB, F2, NR1H4, USP27X, LOC100131532, IMP4, ZNF446, PITX3, EXOSC5

Down-regulated or lower (300):
CARS1, GRIN2B, NT5M, LOC100130331, MSH6, OPRM1, SAFB2, CPSF6, GPC5, TNPO2, URB1, ABCF3, VEZT, LOC100506469, SLC12A5, RPP14, PPY, NAA11, ZIM2, TEX41, ASIC2, SYN3, GDAP1L1, PRR3, ASMT,
MRPS2, LARP7, CCSER2, NALF2, APOBEC1, RNF32, KRTAP2-4, RPS12, CD58, SLC29A1, COLGALT2, SEC31B, MCM9, RPAP1, FGB, CTAGE1, DCT, TMEM8B, RPL13A, KRT83, BORA, ZNF770, CEP192, BAIAP2L2, TRPM3,
RPS15, IL18R1, ZNF506, RAD51, SYCP2, PKP4, GUSB, MAN1A2, SPTLC2, CNNM2, PTENP1, RBBP6, MAGEC2, WASHC5, PSMD2, SCN7A, ATP5IF1, GTF3C3, CPED1, CCDC33, AKAP5, TFCP2, CSF2RB, TRIM14, ZW10,
ARHGAP24, SLC4A8, TNFSF12, DZIP3, AVL9, SHOX2, PRSS1, CLN3, SLCO5A1, CAMTA2, GATA4, TRMT1, NOP2, ZBTB11, RPAIN, RTCA, SMIM2, SPACA1, CDK12, ITGA2, FNDC8, THEM6, IGHV5-78, UBE2I, GPX5,
CDC25A, CMA1, CD36, CTNND2, OSBPL11, EDAR, CSK, MS4A5, CSTF2T, TOP3A, CYP2B6, ZBED5, SLC16A10, CELF3, RBMXL2, PPP2R1B, STX2, SH3YL1, RETSAT, DMD, COX10, SH3TC2, SLC25A30, KCNA1, RPL9,
SERINC5, FAM124B, INF2, IKZF3, ASPM, CYP3A7, ERAP1, OR2S2, CBY1, PEX5L, DENND4B, MTNR1A, MAGEA11, COLEC10, POU3F2, TCHH, LOC100093698, CACNG2, RPS3A, SLC35F2, PTPN9, EFCAB14, MSH4, ROR1, RPL39,
MCF2L2, FOXL2, LDHB, RPL18, NOX3, ASPA, UBA2, GALT, OR1E1, CHD1L, PTPRJ, KIF20B, NSUN7, ADCY7, ZNF702P, DARS2, CDH10, CCL22, CREB1, SERINC3, DHX29, FRMD4B, DHDDS, TSC22D2, MOGAT2,
MYO19, RPL39L, TEX13B, SLC20A2, BTN2A2, MIEF1, RHPN1-AS1, TUBA8, RPL7A, TTC4, DNAH2, ACSM3, SFRP1, ATG10, FEZ2, NOP56, SAGE1, SIK2, SNAPC4, ELK4, BRD1, SH3BP2, RTF2, TAS2R7, TYRP1,
GPBP1L1, EMSY, LGALS2, GLCE, ANKRD34C, PCBD1, UBE3C, RAB3GAP2, SRD5A2, SIRPB1, STX4, CSTF1, RTCB, OR2W1, GPATCH2, GYS2, MGAT4C, ZNF180, RFC2, LEF1, F2RL3, AP1AR, OR52A1, GML, C1orf21,
MNAT1, SFRP5, B3GAT1, HMGB1, CERS6, LGI2, GSN-AS1, AASDHPPT, GNRHR, TUBA1A, KIDINS220, LUZP4, EGR4, EIF2B3, DNAJC22, MTO1, KIAA0408, ZMYM6, CYLC1, CAMK4, KLF8, ACTL8, SPINT3, ZNF202, FKTN,
TRPC3, PVT1, DEFB126, AGO2, FGA, USH1C, SPTAN1, ROBO4, EMCN, UTP18, PFKFB2, PLA1A, MTNR1B, CYP2R1, BLZF1, ZFY, TTLL4, DENND4A, C2CD2L, SEMA4D, PICALM, NUDT7, GFM1, ATP1B4, RPS24,
STUM, DLGAP2, SIGMAR1, PNLIPRP1, PSMA1, SLC6A2, PPP2R5A, NXT1, TRIP11, BMPR1B, CHRNB3, HIRIP3, MMP27, ACP2, SEC24D, CRISP1, GIMAP4, KIF2C, INO80D, SAMSN1, RRH, SPAG7, PAGE4, CCDC30, SSBP2
